# Leflunomide-60 mg/kg in Corn Oil-Rat-Spleen-1d

Organism: Rattus norvegicus
Source: Enrichr library DrugMatrix
Set type: genes differentially expressed in rat or human cells and tissues after a compound
Resource: https://ntp.niehs.nih.gov/drugmatrix/

Up-regulated or higher (317):
Stip1, Rpl10, Pgam1, Col4a5, Skap2, C17h6orf62-ps1, Txn1, Ppfibp1, Dock8, Pecr, Psmd11, Rps3a, Psme4, Vegfa, Unc93b1, Tsc22d3, Rnps1, Ei24, Ucp2, H1f0, Cnp, Plcg1, Pan3, Rnf10, Cln6,
Rps15, Akt2, Gpsm3, Vcam1, Gpr88, Canx, Cd74, Bcr, Marcksl1, P4hb, Kcnj8, Ap2m1, Irf2bpl, Cxcl10, Derl1, Sert1, Zfp36l1, Tatdn2, Atp1b3, Prr14l, Srgn, Acsl4, Ccl6, Cdc50a, Ca2,
Cavin3, LOC286991, Rack1, Rbm39, Ccn2, Acp5, Loxl1, Psme1, Btg2, Ifit1, RGD1563521, Pttg1ip, Tagln, Zfp36l2, Notch2, Tagln2, Ppp1r18, Fnbp1, Plbd2, Entpd4, Srsf5, Stat1, Ltbp4, Dus1l, Vmp1,
Cxcl11, Nek7, Selenow, Abi3bp, Grn, Fech, C1h19orf12, Atp1b1, Lypla2, Zfp36, Enc1, Cd63, Pdia3, Anp32e, Gask1b, Clu, Ackr3, Hprt1, Slpi, Rec114, Clp1, Ivns1abp, Ccl2, Atp5mc2, Psmd2,
Alas2, Eva1b, Ets1, C1qa, Tubb4b, Eln, Tpp1, Ube2z, Nfe2l2, Itm2c, Myc, Cib1, Cxcl9, Gabarap, Npc2, Gstt3, Serbp1, Tns1, Klf6, Atp6v1a, Thada, Eif5, Pon2, Pnp, Calm3,
Mbtps1, Ip6k1, Acta2, Pnpla2, HIAT1, Arhgap45, Tmem176a, Ppp3ca, C19h1orf198, Ttyh3, Cnot2, Lrg1, Cdc42, Apoe, Ctbp1, Ppp2r1b, Sdcbp, RGD1561181, Hspa5, Ms4a7, Cnpy3, Cnot8, Gja1, Wipf1, Slc25a36,
C1qb, Sumo3, Laptm4b, Ndufb5, Mrfap1, Fcna, Tspan3, Ppp1cc, Ctss, Taldo1, Cp, Slc40a1, Ly86, Ubl3, Pik3cd, Churc1, Copz1, Ankmy2, Prr13, Selenop, Dennd5a, Ctsc, Cfl1, Csrp1, Wsb2,
Sptbn1, Atm, Mob1a, Sparc, Tmem50a, Snx5, Ddx6, Vdac3, Rere, Shisa5, Peli1, Maf, Atp6ap2, Spic, Btbd1, Tmcc2, Sik1, Msln, Scn7a, Nrep, Nedd4, Tln1, Cd53, Kmt5c, Arf4,
Dusp3, Enpp2, Cxcl12, RT1-DMa, Limd2, Aldh3a2, Grk2, Gpx3, Inpp5b, Lrp1, Creg1, Pnrc1, Gdi2, Slc38a2, Snx33, Hnrnpk, Mfge8, Nr2f2, Vsir, Tsen34, Secisbp2l, Fundc1, Guk1, Kmt2c, Tgif1,
Smad5, Ctsf, Fcgrt, Zfand6, Xpo7, Slc35b3, Ube2b, Prdx2, Septin4, Cd40, Stat3, Cd5, Ppp1r9b, Nap1l4, Uhrf2, Lamp2, Dnpep, Glul, Per1, Il2rg, Acaa2, Septin1, Cebpd, Mgp, Ggh,
Nr1h3, Cyb561a3, Tyrobp, Ubqln1, Gnb1, Tpm4, Septin9, Irf1, Tmem43, Egln1, Etnk1, Hmox1, Cept1, Il16, Kansl2, Fnbp4, Pde4b, Clic2, Fads1, Pcolce, Plac8, Tpt1, Snx3, Cbfb, Psmb9,
Lck, Lmcd1, Ypel3, Hck, Col4a1, Csde1, Tmed7, Fcgr3a, Txnip, Slco2b1, Ccl5, H2ax, Pip4k2a, Laptm5, Rhog, Rps11, Ccni, Prex1, Htra1, B3GNT1, Tuba1b, Gapvd1, Ramp2, Osbpl9, Pcbp1,
Crlf3, Snw1, Gstp1, Cav1, Cd36, Dnase1l3, Lyl1, Herpud1, Tgfbr1, Tcf7, Rassf5, LOC120101643, RT1-Da, Bri3, Vps72, Ninj1, C1qc

Down-regulated or lower (283):
Abcb10, Abhd8, Abtb2, Actl6a, Acyp1, Adora3, Adra1b, Aif1, Akap17a, Alox15, Alpk3, Amfr, Anapc2, Anxa1, Arhgap11a, Arhgdib, Arhgef18, Arpc1b, Asic3, Asxl1, Atp5f1c, Atp5mc1, Atp5mf, Baat, Bach1,
Banf1, Bola3, Bpgm, Bud23, C1h11orf98, Capn15, Capn9, Ccna2, Ccng1, Ccnt2, Chchd3, Chst10, Cic, Ckap5, Cks2, Clec4a3, Clta, Cndp1, Cnot10, Cox7a2l, Cox7b, Cpeb4, Creld2, Cstb, Ctnnbl1,
Ctsh, Cyb5a, Cycs, Cyp1a1, Dapk1, Dazap1, Ddx24, Dek, Dhrs1, Dnajc9, Dohh, Dot1l, Dusp2, Dynll1, Eef1b2, Eef1g, Eif2s1, Eif2s2, Eif3h, Eif4a1, Eif4e2, Eif5b-ps1, Emb, Emc10, Erp29,
Ewsr1, Faap24, Fam120a, Farsb, Fbl, Fcf1, Fcmr, Fcnb, Fkbp11, Flna, Foxa3, Foxn3, Fth1, Gar1, Gatad2b, Ghdc, Gins1, Gldc, Glod5, Gpha2, Gpnmb, Gsta2, H2az2, Hmbs, Hmga2,
Hmgb1, Hmgb2, Hmgn1, Hmgn3, Hrg, Hspe1, Hypk, Ibsp, Ifrd2, Imp3, Incenp, Inhbe, Ints14, Ipo7, Isca1, Itpa, Jchain, Katnbl1, Kcna2, Khk, Lage3, Lamtor2, Larp4b, Lcp1, Ldhal1,
Leng9, Lgals3, Llph-ps1, LOC366772, LOC685020, LOC685548, Lsm3, Lsm5, Lsp1, Luc7l2, Lyar, Lyz2, Maf1, Map2k5, Mcm5, Med1, Mgat3, Micos10, Mki67, Mmp14, Mmp2, Mrpl18, Mrpl28, Mrpl42, Mrps28,
Mrps5, Mtrf1l, Ncapd2, Ndufa5, Ndufb8, Ndufv2, Nedd8, Nlgn2, Nme2, Nop10, Nop58, Nptxr, Nxt1, Ola1, Orm1, Pabir1, Papss1, Pck2, Pcna, Pcsk7, Pdcd6ip, Pfdn5, Pgap6, Pilrb2l2, Pip5k1c,
Pkd2, Pklr, Pld2, Pola2, Popdc2, Ppm1f, Ppp1ca, Ppp4r3a, Prg2, Prph, Prpsap2, Psma2, Psma4, Psma5, Psma6, Psmb3, Psmb4, Psmc2, Psme2, Ptpn7, Pts, Pycard, Rab24, Rai14, Ran,
Rbbp7, Rbis, Rbm3, RBMXRT, Rexo2, Rfc3, Rnasel, Rnaset2, Rpl10a, Rpl13a, Rpl23, Rpl29, Rpl35a, Rpl39, Rpl6, Rps17, Rps19, Rps5, Rps6, Rps7-ps20, Rrm1, Rrp7a, Rsad2, S100a4, S100a9,
S100b, Samm50, Sars1, Scn4a, Sdhb, Serpini2, Sfpq, Sh2b1, Shfl, Shmt2, Slc7a12, Slk, Slu7, Smco4, Sms, Snrnp200, Snrnp27, Snrpa, Snrpel1, Son, Spon2, Srd5a3, Srrm2, Ssr3, Stmn1,
Stmp1, Strn4, Stx1b, Sub1, Swi5, Tacc3, Tacr1, Tardbp, Tbca, Tfrc, Tln2, Tmem14c, Tmem256, Tnf, Tnip2, Tpm2, Tpsb2, Tram1, Trnt1, Trpm7, Uba2, Ube2l6, Uqcrh, Urah, Urod,
Usp2, Vamp4, Vipr1, Vps51, Ybx1, Zcchc7, Zfp414, Zmynd8
